Organism: Homo sapiens
Source: Enrichr library LINCS L1000 Chem Pert
Set type: genes differentially expressed after treatment with a drug or compound
Resource: https://clue.io/

Up-regulated or higher (72):
CR2, DLGAP4, EDA, RFC2, SH3BP5, CPS1-IT1, IGHM, RBM15B, CLPX, GULP1, HNF4G, CEP85, CHI3L1, ABL1, ATP5F1D, CACNG4, DSG2, CNTN1, CCL25, HSPH1, CDHR1, CDC40, C5, CBFA2T2, APMAP,
EPPK1, FSCN1, FOXF1, ERLIN1, CFH, CXCL10, POLD4, ABCA4, GYS1, NOS3, CEP104, ASRGL1, MELK, APOE, SHTN1, SPEN, AASS, TLR5, MAIP1, COCH, EP400, CLDN7, HINT1, CA14, SMC1A,
ARID5A, BATF, CPS1, CENPS, NUSAP1, FAM149B1, ADH5, DTL, AK2, SSBP2, COL1A1, HLA-DRA, ARHGEF3, KLK13, ARHGAP28, EPN2, CDC14B, RAC2, NAXD, CA12, DDIT4, CDH3

Down-regulated or lower (17):
ACTL7A, ADAM17, ARL3, ARPC3, CD7, CDC25A, COPB2, CORO1A, CYP27A1, DUT, EDNRA, EIF1, EPHB1, FERMT2, GFPT1, GNAO1, TEAD3

Gene list: CPC012 HT29 6H-BRD-K19624190-10.0
